# BRD-K77908580_entinostat_HEPG2_24_h_0.04_um

Organism: Homo sapiens
Source: Harmonizome dataset LINCS L1000 CMAP Signatures of Differentially Expressed Genes for Small Molecules
Set type: small molecule perturbation
Association: gene-small molecule associations by differential expression of gene following small molecule perturbation
Measurement: gene expression by L1000 assay

Increased expression (56):
- CCNL2 (cyclin L2)
- ANXA3 (annexin A3)
- AREG (amphiregulin)
- WWTR1 (WW domain containing transcription regulator 1)
- CD36 (CD36 molecule (CD36 blood group))
- NEAT1 (nuclear paraspeckle assembly transcript 1)
- SERPINH1 (serpin family H member 1)
- IFITM1 (interferon induced transmembrane protein 1)
- GEM (GTP binding protein overexpressed in skeletal muscle)
- HOPX (HOP homeobox)
- IFITM2 (interferon induced transmembrane protein 2)
- ISOC1 (isochorismatase domain containing 1)
- COL1A2 (collagen type I alpha 2 chain)
- CORO1A (coronin 1A)
- CPD (carboxypeptidase D)
- COL1A1 (collagen type I alpha 1 chain)
- ABCC5 (ATP binding cassette subfamily C member 5)
- CHI3L1 (chitinase 3 like 1)
- CST1 (cystatin SN)
- SIRT3 (sirtuin 3)
- SH3BGRL3 (SH3 domain binding glutamate rich protein like 3)
- DSG1 (desmoglein 1)
- PHLDA1 (pleckstrin homology like domain family A member 1)
- SLC2A3 (solute carrier family 2 member 3)
- TM4SF1 (transmembrane 4 L six family member 1)
- TUBB2B (tubulin beta 2B class IIb)
- MAPKAPK3 (MAPK activated protein kinase 3)
- SHC1 (SHC adaptor protein 1)
- TFAP2B (transcription factor AP-2 beta)
- COL6A3 (collagen type VI alpha 3 chain)
- HSPA6 (heat shock protein family A (Hsp70) member 6)
- ISG15 (ISG15 ubiquitin like modifier)
- 1060P11.3
- TUBB2A (tubulin beta 2A class IIa)
- GSTM3 (glutathione S-transferase mu 3)
- SLC5A3 (solute carrier family 5 member 3)
- FSCN1 (fascin actin-bundling protein 1)
- IER3 (immediate early response 3)
- NR4A2 (nuclear receptor subfamily 4 group A member 2)
- VDAC1 (voltage dependent anion channel 1)
- EGR3 (early growth response 3)
- CTSC (cathepsin C)
- EGR2 (early growth response 2)
- ENO1 (enolase 1)
- TIMP1 (TIMP metallopeptidase inhibitor 1)
- GSN (gelsolin)
- ID1 (inhibitor of DNA binding 1)
- ID3 (inhibitor of DNA binding 3)
- SOX9 (SRY-box transcription factor 9)
- COL3A1 (collagen type III alpha 1 chain)
- S100A6 (S100 calcium binding protein A6)
- CTSV (cathepsin V)
- IGFBP4 (insulin like growth factor binding protein 4)
- GNAI1 (G protein subunit alpha i1)
- LGALS1 (galectin 1)
- SLC7A11 (solute carrier family 7 member 11)

Decreased expression (26):
- ACOX2 (acyl-CoA oxidase 2)
- ADAMTS1 (ADAM metallopeptidase with thrombospondin type 1 motif 1)
- ANPEP (alanyl aminopeptidase, membrane)
- ASAP2 (ArfGAP with SH3 domain, ankyrin repeat and PH domain 2)
- BCL11A (BCL11 transcription factor A)
- CERT1 (ceramide transporter 1)
- CREG1 (cellular repressor of E1A stimulated genes 1)
- CSTA (cystatin A)
- EFEMP1 (EGF-like fibulin extracellular matrix protein 1)
- ETS1 (ETS proto-oncogene 1, transcription factor)
- HLA-DQA1 (major histocompatibility complex, class II, DQ alpha 1)
- IGFBP2 (insulin like growth factor binding protein 2)
- IPO13 (importin 13)
- ITGB1BP1 (integrin subunit beta 1 binding protein 1)
- KRT13 (keratin 13)
- LOC100505650
- MECOM (MDS1 and EVI1 complex locus)
- MSLN (mesothelin)
- MUC16 (mucin 16, cell surface associated)
- PNMA2 (PNMA family member 2)
- PRAME (PRAME nuclear receptor transcriptional regulator)
- PRUNE2 (prune homolog 2 with BCH domain)
- PXMP2 (peroxisomal membrane protein 2)
- SORBS2 (sorbin and SH3 domain containing 2)
- TMT1A (thiol methyltransferase 1A)
- YWHAE (tyrosine 3-monooxygenase/tryptophan 5-monooxygenase activation protein epsilon)
